Organism: Homo sapiens
Source: Enrichr library LINCS L1000 CRISPR KO Consensus Sigs
Set type: genes differentially expressed after knockdown, knockout, mutation or overexpression of the named gene
Resource: https://maayanlab.cloud/sigcom-lincs/#/Download

Up-regulated or higher (243):
AP1S1, TRIM29, ISG15, TBL2, TP53I3, NMRK1, FKBP11, BUD23, IFI6, TRIP6, CXCL2, GPNMB, ATP5MF, S100P, CSTA, CASP4, CXCL1, GPR137B, MAGEA12, MICAL2, RNASE1, KDELR3, CEBPD, EGR1, INPP1,
TAX1BP3, PDP1, OAT, SEC61G, PON2, CCL20, CCNG2, KRT14, LGALS1, MSRA, COBL, ZNF277, PTGER4, ZNF652, TNFAIP1, KRT5, MAGEA6, MAGEA1, RALA, GPM6B, COG5, CXCL8, CAPZA2, ATP6V1F, ZNF410,
RGS4, CSGALNACT1, ORC5, ANXA3, CHIC2, MAGEA3, KLHL24, AUTS2, SGCE, BPGM, DACH1, FXYD3, TMEM106B, GNG11, RPS27L, WDR41, ATP6V1D, FBXL5, BASP1, MAP1LC3B, KRCC1, DUSP1, SMS, FEZ1, PEA15,
CTTN, MT1G, MAFF, NOTCH1, ADAM9, SNCA, AGR2, MT2A, FIS1, ARHGEF2, LY96, BCL2A1, HSPA1A, NOTCH2, OLFM4, UPP1, SEM1, CD38, TEX30, SMURF2, IER5, HPRT1, LTBP2, HIRA, TSPAN1,
SAT1, AOC1, ROPN1B, BIK, S100A9, KRT18, RHOB, CRYAB, RPP38, TRIM22, GPRC5A, HMOX1, WASHC3, DHRS2, MRPL40, PTP4A1, MYL12B, APOD, ACP5, PPP2R3C, TIMM22, GALNT1, NSG1, RNF6, RGS2,
ARL4A, TGIF1, CXCL13, IFT20, PJA1, CD9, AREG, CRYM, CCN1, MT1X, MT1E, ALCAM, FAR2, S100A11, BAMBI, CSRP1, RCN1, AP2B1, SLC12A2, ANXA1, BUD31, RRAGD, GOLGA7, GABRP, GLRX2,
DNM1L, RND3, PDAP1, BET1, UAP1, IGLL1, MLF1, NIPSNAP1, CTSB, OAS2, CSRP2, F3, HSPB1, SYT1, PHLDA1, SPRR3, EDN1, ASNS, IL1R2, STYXL1, PHYH, GJA1, SRGN, ARPC1B, CAST,
LRRC17, RAD23B, MNAT1, NAT1, MT1HL1, IER3, S100A8, SLC38A1, PALLD, IL1A, ATF3, TIPARP, CKS2, GOLT1B, AKR1B1, SERPINB2, LMO4, RNF167, IFITM2, CD59, ENC1, JPT1, LCN2, CD69, DLST,
HSPH1, KRT13, TM4SF1, RHOBTB1, SYNE1, SPP1, REEP5, SOX9, PLK2, PCTP, RAB9A, PRKAR2B, NAV3, TUBB2A, TST, WASF1, BAX, IFI27, ACOT9, IL1RN, PMAIP1, ADIRF, TFPI2, MT1H, SELL,
RIT1, ISG20, TSPO, KRT15, STXBP6, FABP5, HTRA1, PENK, IFITM1, AKAP12, CCK, OPN3, ZBED2, SRPK2, IFRD1, MT1F, F2RL1, WIF1

Down-regulated or lower (242):
SLC23A2, ENO2, PPFIBP2, MCM3, MLEC, GAL, SRSF4, EIF1AY, PITX1, PSIP1, CSDE1, PTGIS, L1CAM, INSR, VCP, TXLNA, CCNL2, GPC3, ZMYND8, NELL2, KHDRBS3, ACADVL, RAMP3, PAXBP1, LTBP4,
ATP1A1, TIMP3, SPON1, AHSG, PGS1, CELSR1, SCD5, VWA1, SFTPB, IRAK1, APOA2, ZMIZ1, DHFR, C3, PAFAH1B3, MAN2A1, ARNT2, BCLAF1, CXCL14, MAP7, NVL, TMEM255A, FZD5, SNRPA, RPL10,
KIF13B, PFKL, DHCR7, HELLS, NFASC, ASPN, PLLP, RET, WDR7, MATN2, MEIS2, OBSL1, GOLGA8A, CD40, ESR1, TGFBR3, ANOS1, P4HB, MXRA5, CALML5, NINL, PLCE1, SPRY4, CX3CR1, GPRC5C,
PDZK1, FARP1, FBXO28, PTP4A3, SPRED2, RGS5, LGR4, PYGB, FBXO21, SLC25A1, SFTPA2, ISL1, FOXM1, SLC39A6, CTSV, USP7, SCGB1D2, TSPAN8, ARHGEF10, SCNN1A, SNX5, PRDX2, DSC1, SERPINA3, ICMT,
CD1E, GRB7, DTX4, AKR1C2, SOWAHC, GABRE, SUMO3, ANXA10, GRB14, SCGB2A1, SLIT2, MTDH, GPAA1, PNN, PTPN3, PON3, TARDBP, GAPDH, PDLIM3, SCG2, RUFY3, NPY1R, FKBP4, PTGER3, GPX3,
CD99, SETBP1, MYO1D, KANK2, DPYSL3, HOMER2, ZNF395, MOXD1, GSTT1, DMD, KRT2, BMP2, STEAP3, C7, RBPMS, FNBP1, NID1, RNF128, SRSF6, AKR1C1, LIG1, COL3A1, NPIPA1, PIEZO2, DEGS1,
ENTPD6, VANGL1, CSAD, HOOK2, CKB, HNRNPA3, DES, PTCH1, TGFB1, COL4A5, UCP2, ADH1B, SUCLG2, HNRNPH3, ADAM28, ABCC3, GCH1, RFNG, CA2, SLC24A3, PDZRN3, WT1, ARID1A, A2M, INSM1,
RCAN2, HSD17B2, EEF1A2, CPE, RTN1, FANCG, GINS1, SCUBE2, POSTN, PRP4K, SOX11, IDH3B, PPT2, BMPR1A, FUBP1, CNPY3, HNMT, ARL5A, REEP1, ZNF512B, PER3, DNAJA3, BEX1, CEBPA, SLC29A1,
CALCA, APLP2, PCGF2, CCN3, DBN1, ADCY1, JAG1, HBB, ACKR3, FASN, PBX1, EFNA5, DHDDS, MST1, SERPINA1, CD8A, ITPR3, XPO7, TMEM51, RPS4Y1, RBMS1, SELENOP, RREB1, PLAC8, SLC19A1,
SPEN, ITPRID2, SEZ6L2, CPVL, SLC20A1, KDM5D, PLEK, ADAMTSL3, BHLHE41, PLN, CXCL9, MYBL2, PBX3, VEGFA, AOC3, HOXB6, INAVA

Gene set: DYNLRB1
